Organism: Homo sapiens
Source: Enrichr library RummaGEO DrugPerturbations 2025
Set type: genes differentially expressed after treatment with a drug or compound
Resource: https://rummageo.com/

Up-regulated or higher (943):
SPDYA, H2AX, ADAMTS12, DUS4L-BCAP29, AP2B1, VMA22, ATP6V1D, S100A9, ITM2B, TSTD1, ST20-MTHFS, TMEM254, CLTB, POT1, TGM2, H2AC6, VKORC1, CRELD2, FIBIN, LOXL3, XPO6, PXMP2, RPL35A, HDDC3, CD47,
PCMT1, RNF138, ETNK1, TDRP, TRMU, RNF38, PHLDA1, SALL1, MDH2, ALKBH8, NOTCH2NLR, TXN2, C11orf98, HNRNPA3, FLAD1, TMEM109, PGM2, IFI27L2, DAB2, FARSA, NUBP2, BCAR3, MRPL40, ITFG1, PSMB6,
VPS35, PDHB, DUSP14, AKR1C2, PYGO2, UBL4A, CRYL1, EPS8, PLP2, MSRB1, FBRSL1, SUB1, RPS26, STON1, CLTC, NCS1, DLAT, ATP5F1C, DUSP11, GOLGA7, HIGD1A, CATSPERH, DNAJB2, BTBD6, GPX7,
LSM2, MGST3, TMEM120A, METTL25, RDH14, AFAP1L1, ATG2B, CDC25A, RRAGA, RAB28, HSPA8, LYPLA1, POLR2E, TRIOBP, TOMM34, MXD3, AZIN1, RPS10-NUDT3, PCNA, POLDIP2, ACKR4, LRP12, RPL36AL, STARD3, LDAH,
ATP5PB, SF3B4, LOXL2, GOLT1B, CENPP, IQCJ-SCHIP1, RPL31, RPS27, KLC1, VPS26B, LIMA1, CCNG2, MRPL37, UACA, VARS1, SCAMP3, RWDD1, PSMC2, RSL1D1, ATP5F1D, PDXDC1, RPS21, CDKN3, IFITM2, EMD,
CBX6, LAMA5, DLGAP3, RPL18, PARP3, IDH3G, RPL32, BAG6, SLC25A5, RPS7, TCF19, KHDRBS1, BOLA2-SMG1P6, PABPC4, TMBIM6, NUFIP1, CSDE1, GSTO1, KLF2, SLC10A3, PRDX5, MRPL13, DHX37, SPARC, LDLR,
CHCHD2, PRDM8, TOM1L2, ZNF547, ICMT, CTSB, RPSA, ZNF718, PPP4C, TRIM28, PIF1, BYSL, EIF3H, ETHE1, APBB1, CLIC4, LY6E, MACIR, MYL6, FKBP3, S100A11, RPL38, SH3BGRL3, DNTTIP1, MRPL54,
PYCR2, EIF3M, GSTP1, COPZ2, RPL23A, B4GALT2, SLBP, ZNF263, TWIST2, TAF1D, POLR2F, DYNLT2B, NUDT4, NOMO2, MPV17, USP22, KRT34, SSBP4, KHSRP, CTSD, FBXO8, FABP3, EMP3, NCOA5, RPL4,
PABPC1, LOX, DUT, TMA7, UBL5, TMEM147, PSMB5, RPL39L, TXNDC5, NR1H2, SIAH2, RPL19, CABLES1, PRPS2, NT5C3B, SAE1, RTL6, ZNF573, PSMC4, PRTG, OSBPL5, PSMG1, HNRNPC, COL5A2, ULBP2,
ARL2BP, TRMT112, MATN2, PSMB7, USF2, TMX1, TMEM9B, SUN1, RRM1, EIF1AX, CENPX, PHB1, GPX4, ZNF93, SNRPE, ZNF569, MAFF, BTN3A3, DEPDC1, MORN2, C12orf57, MRPL51, TBCC, TIMP3, CBL,
PSMD9, BLOC1S4, GFM1, JPT1, CSE1L, MEPCE, USP39, NFATC3, FBLN1, PPARD, CASKIN1, MRPL24, TMEM14C, CTSC, ARPC5, EVI2A, AK3, VIM, VCF2, UFSP2, SEC14L3, SNRPB2, SNX12, ENO1, ADPGK,
PHYKPL, VAMP5, MRPS2, PRSS23, TMEM35B, LITAF, ANXA2, BRK1, FTL, RHOC, CRYAB, NXT1, RETSAT, KAT2A, PRDX2, SCGB1D1, TMEM158, TENT4B, MTCH1, SLC25A43, CDKN2A, IFITM3, CLUH, TRAPPC11, AK5,
PHLDA2, SMIM3, CAPN2, CDC50A, YIF1A, ADGRE5, ANXA5, IGFBP6, GREB1L, RFC4, ITGB1, TUBB, DNMBP, IL7R, NECTIN2, NOTCH1, ABHD16A, MTMR10, BCAP29, LYSMD2, COMMD3, ITGB5, TRADD, UBE2E3, EEF2KMT,
ATP5F1E, SSR3, TRUB1, ACVR1B, MORF4L1, PLPPR2, COX7B, RTRAF, ZNF420, PTDSS1, RPL22L1, SCARA3, SEC61B, RPL15, AIDA, RCC1, TRAPPC13, EEF1A1, HMGA1, FZD7, RPS12, TRIP6, EEF1E1, NDUFA8, PMVK,
NDUFA7, LAPTM4A, SAT2, SELENOH, ZSCAN26, NDUFB2, SLC29A1, RGS19, TIMM17A, COPRS, MT2A, FAM149B1, NPM1, FLNC, KIFC1, LTO1, COA6, COL1A2, PRNP, CDCA5, TRAM2, TMEM115, CSK, SPATA2, RTL8C,
S100A6, ADH5, DGUOK, KLHL9, HEATR5B, MMP3, CPSF1, RASSF7, CCT4, CERS6, ADAMTS1, VPS18, USP48, RPLP2, PLXNB2, NDUFB9, TUBB6, FBXL12, UQCC2, INTS11, ESYT1, HLA-B, BOLA2B, HRNR, SYCP2,
SPATA20, APBA2, POLE2, CRTC3, ANKS1A, NOTCH2NLC, ENG, NDUFS5, ALCAM, PI4K2A, SLC25A39, TIGD2, FLRT3, ATP6V0C, TPRG1L, BRPF3, HMCES, KCTD10, IPO4, SHKBP1, SLC35A5, CLCN5, RRP9, RPS19, ARF1,
CSRP1, CLDN11, MND1, MPZL1, SKIC2, VPS25, PEX11B, SLC52A2, COL4A2, MAGED1, PDE8B, ATP6V1A, SLC25A42, CD44, HECTD2, RPLP1, ZDHHC8, LYPD6, HINT1, NUDT5, LYPLA2, HLA-A, GAPDH, ADAR, CMC1,
TRPC4AP, CD68, EIF4A3, SF3B5, PEX6, RPL7A, PLK1, IFI27L1, TM4SF1, DPM3, AOX1, LIN9, SHISA5, MRPL10, MAD1L1, TMEM214, WDR83OS, ARL6IP5, FABP4, UQCRFS1, EIF4G2, PCBP1, NDUFAB1, PARPBP, VPS28,
NACA, ENPP2, EIF3F, UBE2L3, DPH5, COX6A1, LRRFIP2, EEF1B2, TNFRSF11B, TMEM184B, DUSP12, HEXB, IL33, PCED1A, PEX10, TEPSIN, ATP6V1E1, DDTL, MGST2, BAIAP2, MARCHF7, MAP4K5, SLC71A1, MRPL41, HSPB1,
ABHD17A, CUL7, CD63, GCAT, IFT52, PDILT, LMNA, MRPL47, RAB9A, PPP1R12C, SLC25A21, PSMD3, CLEC1B, SELENOO, CALM2, ACTR1B, GPR137B, DKK3, INSIG1, RHOG, TMEM45A, ATP6V1C2, RPS2, MTPN, SEMA4D,
TNFAIP6, CPNE1, SOAT2, SRF, CBX3, FPGS, PPP1R14B, PTP4A1, SLC9A1, NEK6, TXNDC11, LGALS1, CKAP4, SEC22B, RPL29, ATP5MC3, DCPH1, NDUFB8, POLR2G, TIPRL, SEC61G, SH2D5, MAP4, RPLP0, RNASEH1,
RAB7A, RPS24, SELENOT, TNFRSF12A, TMEM14A, APMAP, SNRPG, CDIPT, GDF15, ZBTB47, ZNF41, DVL1, HPCAL1, SPECC1L, SNRNP70, FSTL1, KCNH8, THAP4, GNG10, ID3, H1-0, TRPV2, MRPL46, FAM20C, LSM14B,
PLOD2, STOML2, PKMYT1, MAPKAPK3, YTHDF1, PLSCR3, TRAF4, TTLL12, TRIAP1, ZNRD2, TGDS, PGAM4, MATCAP1, CNTD1, FAM120A, TMEM230, FIGNL1, RNPEP, AJUBA, ELL2, SMAD3, AGBL5, RAN, RPS6, PGP,
CHST7, COX6C, DKK1, STARD7, COX14, UBE2R2, MRPS18C, TROAP, MRPL18, GPX1, AASDH, CRIM1, TOMM6, AHCY, HSPE1, PXDC1, IPPK, HTATIP2, TBX3, C12orf75, TAGLN, CDC42, EBNA1BP2, ZNF184, EIF5AL1,
ATP6V0E1, PPP3CA, QRICH1, TRMO, RPS5, DNAJA1, RPL7, RPL8, PMFBP1, TMED9, IPO7, GTF2A2, TMEM64, COMMD6, DPP3, CHPF2, SCAMP2, CCND1, PRDX1, TFIP11, ORAI3, TM9SF2, BEX3, YWHAE, POLI,
SGPP1, PI4KA, RAP1A, TUBB4B, C8orf58, CTSO, ATP5MK, CLIC1, MRPL3, STOM, INAFM1, SPCS1, DEXI, HECTD3, ABHD13, H2BC4, TXNDC17, LOXL4, PRXL2B, TWNK, ABHD17C, CDC42SE1, ZNF510, FGF23, COPS8,
POMP, USB1, RTN4, ADM, TRIP13, ERI2, ZNF354A, CFAP97, KGD4, HSPA1B, CUEDC2, MRPL36, FARSB, TRAFD1, VIL1, SPATS2L, CAPNS1, FMC1-LUC7L2, SMIM10L1, IFNGR2, EEF2, RSU1, PDIA6, SDF2, NEMP2,
PHF19, THAP10, MRPL17, MCRS1, ZNF23, PXDN, NDUFS3, CDK4, MAPKAP1, RPL12, C8orf76, ZNF559, TUBB2A, ACCS, COMT, ADIRF, IFT25, FADD, HIGD2A, KAT14, AXL, HPRT1, SEPTIN2, HNRNPF, RACK1,
PPDPF, RPL9, TIGD7, PPIF, H4C15, SEC11A, NPRL3, RNFT1, TPM2, PSMB3, KIF9, CCT8, TEX30, RPL10A, EMP1, HCCS, ACTG1, NOP10, SLC25A38, PRRC1, CCT5, SLTM, RPH3AL, TFB2M, TMOD1,
VPS29, USP19, ADO, KRTAP1-5, TMEM167A, TMTC1, RFNG, H2AZ1, LPAR1, MXD1, PRRX2, MYL12B, AURKAIP1, CHMP7, RPS3, LAMTOR1, MXRA8, RPS18, TSFM, NOX5, EID2, INSIG2, CDCA4, TPBG, IL17RB,
H1-4, NFKBIE, MRPL43, SLC25A22, RTN3, IGFBP3, DCTD, DSCC1, PIGK, POLR2J2, FAM180A, TSPAN4, LSM4, CDC20, EFEMP1, ABT1, RPS11, ANGPT1, BCL2L13, PSMB8, RPS17, CLOCK, CDPF1, CSTB, PRAG1,
IL18, PRKAR1A, MYL12A, TSPO, TIMP1, RPL39, SYT1, CEP170B, PCBD1, RTCB, RAD23B, GAS2L1, ARHGDIA, PRPF31, SKA2, RPL17-C18orf32, FAM50B, ATP5PF, CHCHD10, RPS19BP1, MED9, RPL35, THAP11, ARLN, DERA,
DNPH1, TRIM59, GGCT, RPS8, ANXA11, MCAT, PALB2, STEAP1, HHIPL1, ZNF280C, UXT, LGMN, ZFP36L1, TBC1D9B, STBD1, COPS9, VASH1, RPS13, CTDSPL, ITM2C, ELOC, WNT5B, RPL18A, YDJC, COX8A,
SRSF1, TNFRSF19, PTPRF, ASPH, DYNLL1, SLC39A1, TPGS1, CYSTM1, CAPZA1, SRPX, EED, MAP1LC3B, SERPINB7, CIAO2B, UBE2K, CPSF7, YWHAQ, SGSH, SPPL2A, MRPS6, ASAH2B, BACC1, MRPS24, RPL36, IGFBP7,
BMP6, NDUFAF4, MPP3, ORC5, RBIS, CHERP, RPL27, INTS12, PDCD1LG2, PSMB4, RPL37A, STC2, CPOX, TUBA1C, POLR2H, MGAT4B, BNC1, PGAP2, METTL23, NUDT16L1, USP35, NAA20, ARF4, PREPL, R3HCC1L,
RAC2, RPS29, CCT6A, SDHC, RHOA, CORO1B, SLC6A8, LRFN4, DYNLT4, OAF, NPDC1, KIFC3, EFNB1, NDUFB7, ARSJ, TMEM44, CLCF1, THY1, MAP7, ANAPC13, SPATA18, FSIP2, METTL26, CRLS1, MEGF6,
MZT1, PGK1, SLC25A3, PRELID1, TRIM35, ENOPH1, PHC2, SNAPIN, PSMA5, INTS15, RGMB, PRDX3, SRFBP1, WDR5B, VPS37A, INA, CRTAP, RPL41

Down-regulated or lower (568):
SREK1, GGNBP2, NELFE, SAR1A, CNN3, HUWE1, LMTK1, COPS7A, CWC15, NIPSNAP3B, CYP20A1, IZUMO2, CAND1, KLC3, LRRN2, TARP, BARX2, TRPS1, EIF4A2, CCDC191, CLK3, ATP1B4, NUB1, MED15, GPR137C,
EIF5, GSG1L2, TNFRSF25, PAAF1, GLDC, KCNH8, AKNAD1, H3-5, HMGB2, SLC4A1, ADIPOQ, AXDND1, ZNF609, OR1M1, METTL2A, ZNF773, F2RL3, ABCB5, BAZ2B, GTF2IRD2B, OR10H5, COX5A, CYP2C19, SLC6A1, KLHL30,
EPC2, ZNF726, CAMK1D, ANKRD7, EPN1, ZMAT2, ZFHX4, KCNK6, TVP23C-CDRT4, PTPN1, IL17RA, CD84, CARMIL2, FNBP1L, HAPSTR1, NANOS3, SPTBN1, KDM1A, P2RX4, FMR1, CDC20B, PCDHB16, CANX, DHX38, ZNF844,
LIPH, HIF3A, COX5B, RSPO2, HSP90AB1, HINFP, ZNF442, SALL4, METAP2, PIGR, SSTR2, FGD4, TRMT10B, TRIM41, ZFC3H1, MYLK3, GPR157, EMCN, CHD3, RSRC1, KCP, ZC3H4, MARS1, TMEM175, TOB2,
ATP8A2, DLX6, COL1A1, CRPPA, CDK16, PRRX1, WAS, MMP2, ZNF490, CPEB3, SETD6, GTF2H2C, TSLIG3A, STK38, ARGFX, ARID1B, CHD4, SEPTIN11, MCOLN2, INO80, SULT4A1, TCF23, PLEKHN1, MSN, RPGRIP1,
ZNF652, PPFIA1, KMT2C, TAF2, AFMID, BASP1, PAX1, RPL13A, MAPKAPK2, HNRNPC, ANGPT2, RC3H2, SCIN, MSANTD3-TMEFF1, NUTM2E, HPN, CROT, TMCO1, WIPF1, PLEKHG3, DRAXIN, KCNN3, TMEM278, CYTH4, LMOD3,
MED19, GNAQ, VEGFB, BCL6, FBXO44, NUAK1, TAF10, IL40, ZNF318, SHROOM4, ZCRB1, SEC14L5, SLC16A12, DCAKD, WDR43, OR10K2, KCNJ6, NMT1, LRRN4CL, HEXD, SCYL1, JAK3, GRK3, PRMT8, PDE6B,
WRAP53, KANK3, VPS53, TBC1D7, CSTPP1, TMC4, LRIG2, NANOG, FOXP4, LRP3, GPR174, NUCKS1, LMOD1, CIMIP5, HCAR1, TIMP2, CSF2RA, CLHC1, SLC14A1, CTRC, TMEM239, H2BC14, OTUD5, HNF1B, NUGGC,
SMARCA2, STAP2, SF3B2, METAP1, ACSBG1, TTYH1, SHE, NDUFS7, CACNA1A, RFTN2, WASF3, IGF1R, FOXP1, DEF6, CELF6, JAKMIP2, RAB5B, MAGEA10, SCN2B, LMO4, SPTBN2, SCRG1, BRSK2, PLA2G4B, CCNJL,
SAP30, MED13L, RILPL1, MEF2C, JPH2, OR8G1, BMP1, POMT1, FOXO1, WNK1, CTDSP2, PTGES3L, GLYATL2, RNF125, FBXO48, EGR2, SLCO1B1, KIF18B, NAV1, MEI1, RBM44, TTC39B, FBN1, CFAP299, SLC38A1,
NBEAL1, POTEF, ANP32E, ZNF674, LRCH4, MARVELD3, XRN2, CCDC30, KLRD1, SRGAP2, ATOSB, NIPBL, POMZP3, DDX5, AUTS2, ARL2, CALM1, CDH15, KCNE3, CCDC127, ITCH, RBM39, CD93, PPM1B, MAGIX,
WWC1, TMUB2, DEPDC5, PALD1, ZNF722, GALNT17, GVQW3, GDPD1, IQCN, GRIN3B, HMGN2, AMY2B, TTC39A, ZNF644, RPL28, KIAA1210, LRRC36, RRBP1, ACTR3B, AKAP5, ELAVL2, RPS27L, PRKN, SRP19, CYP2B6,
ST8SIA6, DPF2, NPHP1, TMEM91, HLA-F, MTO1, SBK1, B3GNT2, TNFAIP2, ZNF462, LRP2, LUZP2, TPD52L1, RPL7L1, DENND2B, PATL2, ZNF493, CD82, TRPV3, MEA1, ATG10, SEMA4C, ZC2HC1C, BRD4, RBM8A,
POTEH, MSH6, CSTF2, PRICKLE2, ZNF26, ATAT1, EML6, HSD17B4, ZSCAN18, PLIN5, AGMO, HLA-DQB2, GATAD2B, PRRC2C, PCDH10, PNISR, CCDC43, SLC60A2, CFAP69, EPHA6, DNAJB11, TOB1, IL31RA, WNK3, CYB561A3,
IGDCC3, PROC, WDR82, P2RY6, PCSK7, CREBRF, PHF6, PKN1, ZCCHC17, HNRNPUL2, STAB1, MYO6, SESN3, ABCF1, RIMKLA, DNASE1L3, BBX, POLR3GL, MPZL3, TP53, MCF2L2, GAPVD1, PRRT1B, CELF2, KIAA0319L,
MACC1, ZSWIM6, SRRM2, SMTN, SMARCB1, POLR3H, LUC7L3, MACROH2A2, MNT, PTMS, TIPE3, EIF4E2, LACC1, CCDC32, GPS2, LRRC49, ORAI2, ZDHHC14, MYT1L, TRIM72, TMPRSS4, RBFOX1, PLEKHM2, PROX1, KLRK1,
PSMD1, TPM1, KLF7, NR5A2, SLC16A10, APLF, MARK3, USHBP1, MCTS1, SSR1, CPA4, CFI, SPATA24, FAM3C, ALG1, CFDP1, COG2, PRRG3, HEY1, PGPEP1, BCAS3, MATN1, MRPL34, PLCXD1, ARGLU1,
YIPF2, CAMK2G, TENM4, RBBP4, PRMT1, DCAF8, EML4, CDH17, RUNX1, CDIP1, BEAN1, KRABD2, FCF1, AMER3, SUMO4, NME7, PSMD7, RAD9A, KCNG4, SMIM36, TP53BP1, STAT5B, GOLGA6L1, CADM1, UBE2E2,
TTC21A, G6PC3, FEM1C, ALDH2, SON, ACIN1, CHRFAM7A, MCOLN1, ARHGEF40, COL8A1, YLPM1, ZNF554, ANKMY1, GABARAP, ATP1A2, KLK10, CABP4, EFCAB10, NDNF, ARHGEF1, GYG1, EVL, OR8B8, LGALS14, ZNF292,
RPS6KA5, TNRC6B, SRL, PKHD1L1, LRRC8B, NEMF, LRRC7, WDR13, CFAP251, HRH4, PGLYRP3, DRC2, FERMT2, EXOC3L2, DYNLL2, SULT1A3, TCF7L2, ERCC2, RBM25, PLEKHA5, FLRT2, HAP1, SLC35E3, IRF1, CHID1,
CD96, DNAJB12, PCGF1, TMPRSS11B, COL2A1, TENM2, PLA2G10, GRAMD1A, CC2D1A, ERG, FBXO38, PLGLB2, CHRDL1, AKT3, AIG1, NDUFV2, MAP4K1, FCSK, SLITRK2, COL6A3, PPP1R2B, PTMA, COL9A1, ALG11, XPO7,
OR2I1, TELO2, PAPPA, PROKR2, PHLDB3, NSD3, TECPR1, MMP24, ERMP1, A4GALT, TBC1D19, PLD5, SOCS5, ANKS4B, IBA57, COL3A1, CALM3, DSC3, AASS, NHLH2, PSMA7, AGMAT, LENG9, PDIA3, AMOTL2,
BDH1, SOX6, STMND1, BAAT, KMT2E, ZC3H15, AGAP6, SRRM4, IGFBPL1, CNBP, KIF4B, CATSPERG, MBD4, AP1S3, PTK6, ABCA6, ARF3, MN1

Gene list: GSE232624 4 V 5 ETHANOL HUMAN
Study: GSE232624
